Organism: Homo sapiens
Source: Enrichr library Old CMAP
Set type: genes differentially expressed after treatment with a drug or compound
Resource: http://www.broadinstitute.org/cmap/

Up-regulated or higher (100):
- ALCAM (activated leukocyte cell adhesion molecule)
- ANKRD12 (ankyrin repeat domain 12)
- AP2B1 (adaptor related protein complex 2 subunit beta 1)
- ARID3B (AT-rich interaction domain 3B)
- ARTN (artemin)
- ATAD5 (ATPase family AAA domain containing 5)
- ATG3 (autophagy related 3)
- ATM (ATM serine/threonine kinase)
- BAHD1 (bromo adjacent homology domain containing 1)
- BCL2 (BCL2 apoptosis regulator)
- CALM1 (calmodulin 1)
- CASP1 (caspase 1)
- CDK18 (cyclin dependent kinase 18)
- CLEC11A (C-type lectin domain containing 11A)
- COA1 (cytochrome c oxidase assembly factor 1)
- CTIF (cap binding complex dependent translation initiation factor)
- CTSF (cathepsin F)
- DDX39B (DExD-box helicase 39B)
- DGAT1 (diacylglycerol O-acyltransferase 1)
- DLGAP4 (DLG associated protein 4)
- DSTYK (dual serine/threonine and tyrosine protein kinase)
- ELOVL5 (ELOVL fatty acid elongase 5)
- ERAP1 (endoplasmic reticulum aminopeptidase 1)
- FADS3 (fatty acid desaturase 3)
- FBXO11 (F-box protein 11)
- FBXW10B (F-box and WD repeat domain containing 10B)
- FUT4 (fucosyltransferase 4)
- G3BP1 (G3BP stress granule assembly factor 1)
- GARRE1 (granule associated Rac and RHOG effector 1)
- GHRHR (growth hormone releasing hormone receptor)
- GLCE (glucuronic acid epimerase)
- GOSR2 (golgi SNAP receptor complex member 2)
- GPSM3 (G protein signaling modulator 3)
- GRB10 (growth factor receptor bound protein 10)
- HMGCS1 (3-hydroxy-3-methylglutaryl-CoA synthase 1)
- IL11 (interleukin 11)
- IL6ST (interleukin 6 cytokine family signal transducer)
- ING1 (inhibitor of growth family member 1)
- IRS2 (insulin receptor substrate 2)
- KANSL1L (KAT8 regulatory NSL complex subunit 1 like)
- KHDRBS1 (KH RNA binding domain containing, signal transduction associated 1)
- KIAA0319L (KIAA0319 like)
- KREMEN2 (kringle containing transmembrane protein 2)
- LEPR (leptin receptor)
- LMNB1 (lamin B1)
- LOC100290557
- LOC222070
- MAP3K8 (mitogen-activated protein kinase kinase kinase 8)
- MMD (monocyte to macrophage differentiation associated)
- MR1 (major histocompatibility complex, class I-related)
- MTA1 (metastasis associated 1)
- MUL1 (mitochondrial E3 ubiquitin protein ligase 1)
- NPAT (nuclear protein, coactivator of histone transcription)
- NPY5R (neuropeptide Y receptor Y5)
- NR4A2 (nuclear receptor subfamily 4 group A member 2)
- NUP160 (nucleoporin 160)
- PAPOLA (poly(A) polymerase alpha)
- PBX2 (PBX homeobox 2)
- PCDH7 (protocadherin 7)
- PCDHGA10 (protocadherin gamma subfamily A, 10)
- PDE12 (phosphodiesterase 12)
- PDIA4 (protein disulfide isomerase family A member 4)
- PEX13 (peroxisomal biogenesis factor 13)
- PIGZ (phosphatidylinositol glycan anchor biosynthesis class Z (Gwada blood group))
- PLCD1 (phospholipase C delta 1)
- PLEKHS1 (pleckstrin homology domain containing S1)
- PLK4 (polo like kinase 4)
- POLG (DNA polymerase gamma, catalytic subunit)
- PRDX2 (peroxiredoxin 2)
- PTGES (prostaglandin E synthase)
- PVT1 (Pvt1 oncogene)
- RAD52 (RAD52 DNA repair protein)
- RBFOX1 (RNA binding fox-1 homolog 1)
- RECQL5 (RecQ like helicase 5)
- RNF121 (ring finger protein 121)
- RNF208 (ring finger protein 208)
- RPL14 (ribosomal protein L14)
- RPL18 (ribosomal protein L18)
- SCARB2 (scavenger receptor class B member 2)
- SERPINB9 (serpin family B member 9)
- SH2B1 (SH2B adaptor protein 1)
- SIVA1 (SIVA1 apoptosis inducing factor)
- SLN (sarcolipin)
- SPDEF (SAM pointed domain containing ETS transcription factor)
- SRRM2 (serine/arginine repetitive matrix 2)
- STAG3L4 (STAG3 cohesin complex component like 4 (pseudogene))
- STK16 (serine/threonine kinase 16)
- TAF9B (TATA-box binding protein associated factor 9b)
- TBC1D22A (TBC1 domain family member 22A)
- TCF7L2 (transcription factor 7 like 2)
- TGM2 (transglutaminase 2)
- TRIM62 (tripartite motif containing 62)
- TSPAN9 (tetraspanin 9)
- UST (uronyl 2-sulfotransferase)
- ZFPL1 (zinc finger protein like 1)
- ZFYVE9 (zinc finger FYVE-type containing 9)
- ZNF324 (zinc finger protein 324)
- ZNF350 (zinc finger protein 350)
- ZNF552 (zinc finger protein 552)
- ZNF562 (zinc finger protein 562)

Down-regulated or lower (100):
- ZNF652 (zinc finger protein 652)
- GTF2H3 (general transcription factor IIH subunit 3)
- CEP72 (centrosomal protein 72)
- RAMP1 (receptor activity modifying protein 1)
- UBE2O (ubiquitin conjugating enzyme E2 O)
- GATC (glutamyl-tRNA amidotransferase subunit C)
- POLH (DNA polymerase eta)
- GYS1 (glycogen synthase 1)
- LRRC37A2 (leucine rich repeat containing 37 member A2)
- SEMA4D (semaphorin 4D)
- STAG3L1 (STAG3 cohesin complex component like 1 (pseudogene))
- ETAA1 (ETAA1 activator of ATR kinase)
- ZNF430 (zinc finger protein 430)
- TMPRSS3 (transmembrane serine protease 3)
- PLXNA3 (plexin A3)
- FSTL3 (follistatin like 3)
- PTPN9 (protein tyrosine phosphatase non-receptor type 9)
- ALOX12P2 (arachidonate 12-lipoxygenase pseudogene 2)
- ZKSCAN3 (zinc finger with KRAB and SCAN domains 3)
- XRCC2 (X-ray repair cross complementing 2)
- FKBPL (FKBP prolyl isomerase like)
- CCNJ (cyclin J)
- SUN2 (Sad1 and UNC84 domain containing 2)
- ZNF696 (zinc finger protein 696)
- ACSF2 (acyl-CoA synthetase family member 2)
- RNF170 (ring finger protein 170)
- ZNF721 (zinc finger protein 721)
- SKA1 (spindle and kinetochore associated complex subunit 1)
- DCAF16 (DDB1 and CUL4 associated factor 16)
- PILRB (paired immunoglobin like type 2 receptor beta)
- AGBL5 (AGBL carboxypeptidase 5)
- ZNF91 (zinc finger protein 91)
- CLCN2 (chloride voltage-gated channel 2)
- DEAF1 (DEAF1 transcription factor)
- IPPK (inositol-pentakisphosphate 2-kinase)
- ARRB1 (arrestin beta 1)
- DCP1A (decapping mRNA 1A)
- ZBTB25 (zinc finger and BTB domain containing 25)
- RBM23 (RNA binding motif protein 23)
- ZNF778 (zinc finger protein 778)
- ANKRD13C-DT (ANKRD13C divergent transcript)
- PHACTR4 (phosphatase and actin regulator 4)
- RECQL4 (RecQ like helicase 4)
- MOCS3 (molybdenum cofactor synthesis 3)
- RALGPS2 (Ral GEF with PH domain and SH3 binding motif 2)
- LRRC8E (leucine rich repeat containing 8 VRAC subunit E)
- TNS2 (tensin 2)
- GNL1 (G protein nucleolar 1)
- WDR76 (WD repeat domain 76)
- PCYOX1 (prenylcysteine oxidase 1)
- SUZ12P1 (SUZ12 pseudogene 1)
- SAMHD1 (SAM and HD domain containing deoxynucleoside triphosphate triphosphohydrolase 1)
- LRCH3 (leucine rich repeats and calponin homology domain containing 3)
- APOD (apolipoprotein D)
- EVPL (envoplakin)
- DGCR11 (DiGeorge syndrome critical region gene 11)
- MPI (mannose phosphate isomerase)
- CHKB (choline kinase beta)
- GBF1 (golgi brefeldin A resistant guanine nucleotide exchange factor 1)
- IRF6 (interferon regulatory factor 6)
- RASSF1 (Ras association domain family member 1)
- TRMT2B (tRNA methyltransferase 2B)
- KIAA0894
- H2AC14 (H2A clustered histone 14)
- SPSB1 (splA/ryanodine receptor domain and SOCS box containing 1)
- TIMM50 (translocase of inner mitochondrial membrane 50)
- HIRA (histone cell cycle regulator)
- ZNF219 (zinc finger protein 219)
- DNAL4 (dynein axonemal light chain 4)
- EIF2S3 (eukaryotic translation initiation factor 2 subunit gamma)
- KLHL26 (kelch like family member 26)
- ADAT1 (adenosine deaminase tRNA specific 1)
- DNAJC22 (DnaJ heat shock protein family (Hsp40) member C22)
- MSL2 (MSL complex subunit 2)
- GINS4 (GINS complex subunit 4)
- PC (pyruvate carboxylase)
- HAUS2 (HAUS augmin like complex subunit 2)
- TRIM16 (tripartite motif containing 16)
- TET3 (tet methylcytosine dioxygenase 3)
- OTUD3 (OTU deubiquitinase 3)
- NR1H2 (nuclear receptor subfamily 1 group H member 2)
- MAPKBP1 (mitogen-activated protein kinase binding protein 1)
- UBQLN4 (ubiquilin 4)
- NDUFAF7 (NADH:ubiquinone oxidoreductase complex assembly factor 7)
- METTL25B (methyltransferase like 25B)
- RAB3A (RAB3A, member RAS oncogene family)
- GSTT1 (glutathione S-transferase theta 1)
- GPR87 (G protein-coupled receptor 87)
- MAMLD1 (mastermind like domain containing 1)
- RCOR3 (REST corepressor 3)
- PEX26 (peroxisomal biogenesis factor 26)
- PSTPIP2 (proline-serine-threonine phosphatase interacting protein 2)
- GUSBP3 (GUSB pseudogene 3)
- APBB3 (amyloid beta precursor protein binding family B member 3)
- IRF2BP1 (interferon regulatory factor 2 binding protein 1)
- ZNF394 (zinc finger protein 394)
- PLA2G15 (phospholipase A2 group XV)
- TMEM62 (transmembrane protein 62)
- GMEB1 (glucocorticoid modulatory element binding protein 1)
- PTK6 (protein tyrosine kinase 6)

Set: morantel-1676
